Organism: Homo sapiens
Source: Enrichr library LINCS L1000 Chem Pert
Set type: genes differentially expressed after treatment with a drug or compound
Resource: https://clue.io/

Up-regulated or higher (26):
ARHGAP35, INF2, DICER1, DTNA, CLN3, SYNGR3, PPP1R14B, HSP90B1, ATP6V1E1, NR0B1, CD81, PARM1, EP300, PTK2B, SLC14A2, PHGDH, ANKRD12, ARIH1, SRCAP, RPL18, CACNB2, BCKDHB, HAVCR1, SMC1A, APBA1,
NR0B2

Down-regulated or lower (14):
- CHERP (calcium homeostasis endoplasmic reticulum protein)
- RETREG2 (reticulophagy regulator family member 2)
- CDC14B (cell division cycle 14B)
- BCL7A (BAF chromatin remodeling complex subunit BCL7A)
- NMT1 (N-myristoyltransferase 1)
- NPM1 (nucleophosmin 1)
- CIB2 (calcium and integrin binding family member 2)
- STX1A (syntaxin 1A)
- EIF4B (eukaryotic translation initiation factor 4B)
- AURKA (aurora kinase A)
- ZNF83 (zinc finger protein 83)
- ZNF821 (zinc finger protein 821)
- BHMT2 (betaine--homocysteine S-methyltransferase 2)
- AAK1 (AP2 associated kinase 1)

Gene set: CPC014 HT29 6H-BRD-A75931230-10.0
